Organism: Homo sapiens
Source: Enrichr library LINCS L1000 CRISPR KO Consensus Sigs
Set type: genes differentially expressed after knockdown, knockout, mutation or overexpression of the named gene
Resource: https://maayanlab.cloud/sigcom-lincs/#/Download

Up-regulated or higher (244):
ABCA2, ABHD2, ABL1, ACADVL, ACSL1, ACTN4, ADAMTS5, ADCY1, ADM, AGAP1, AHNAK2, AHR, AKAP9, AKR1C2, ALDH1A3, AMDHD2, ANKRD11, ANXA4, ASAP2, ASPN, ATG2A, ATP5F1D, AZGP1, BAG6, BASP1,
BCL3, BCL7A, BIK, BRD2, BRD4, BSG, BTG1, CAMK2B, CBX6, CD14, CDR2L, CEBPB, CLEC11A, CLTB, CNOT3, COL10A1, COL15A1, COL16A1, COMP, CRISPLD2, CSNK1E, CSRP2, CST1, CST3, CTPS1,
CTSA, CTSZ, CUX1, CXCL1, CXCL8, CYB5R3, DACT1, DBN1, DEGS1, DNAJB2, DNM1L, DPT, DSP, ECM1, EEF1A2, EFHD2, F3, F5, FAM50A, FAP, FASN, FBN2, FNBP1L, FOXD1, FTH1,
FXR1, G0S2, GADD45A, GAS1, GDF15, GNA11, GNAS, GOLGA8A, GPNMB, GREM1, GUCY1A1, HDLBP, HIP1R, HMOX1, HOXC6, HSPA1A, HSPB1, IFRD2, IGF2BP3, IGF2R, IGSF3, IL1RN, IPO13, IRF3, IRS2,
JAK1, JMJD6, JUP, KIAA0930, KLHL24, KRT19, KRT7, KRT8, LAMB1, LARP6, LIMCH1, LONP1, LOX, LOXL2, LPIN1, LRP5, LTBP3, LYZ, MAFB, MAP7, MAP7D1, MBOAT7, MBP, MFAP5, MGAT4B,
MGLL, MICAL1, MKNK2, MMP9, MORC4, MTCL1, MVP, MXRA7, NBPF10, NDRG1, NFKBIE, NID2, NKX3-1, NPIPA1, NRP1, NT5E, NUPR1, NXN, OLFML2B, OSBPL3, OSR2, PAX5, PCOLCE, PDE10A, PDGFRL,
PDPK1, PERP, PFKP, PHLDA2, PIEZO1, PILRB, PITX1, PLAAT3, PLK2, PLOD2, PLXNA1, PLXNB1, PLXNB2, PMP22, POLR2E, PPL, PPP1R14B, PPP1R15A, PPP1R1A, PRKCSH, PRKRIP1, PROM1, PSCA, PSD3, PTOV1,
PXDC1, RAMP1, RANGAP1, RBP4, RGS16, RHOD, RNH1, RUNX1, S100A8, S100A9, S100P, SAMD4A, SDC2, SERPINB2, SERPINF1, SIX2, SLC25A6, SLC31A2, SLC38A1, SLC3A1, SLC4A2, SLC75A1, SNRNP70, SPATA20, SPINT1,
SPOCK1, SPON2, SQSTM1, SSH3, STC1, STK39, STX1A, STXBP2, SYNE1, SYNGR3, TBC1D16, TBC1D8, TCN1, TFF1, TFPI2, TGFA, TGFB1, THBS4, TIMM13, TIMM22, TIMP3, TLE2, TMPRSS3, TNFAIP6, TNFRSF10B,
TNFRSF12A, TOMM40, TOX3, TP53BP2, TRPM4, TSPO, TUFT1, TWF2, TWIST1, UBE2S, VPS51, WASF1, WASL, YBX3, ZCCHC14, ZMAT3, ZNF83, ZNF91, ZSWIM8

Down-regulated or lower (248):
ABCG2, ABLIM1, ACAT2, ACE2, ADA2, ADD3, ADI1, ADIRF, AGA, AKR1B10, AKR1C3, ALCAM, ANO10, ANOS1, APOC1, AQP1, ARHGDIB, ARHGEF3, ARL4A, ARPC5, ASCL1, ASF1A, ASH2L, ATG5, ATP10B,
BEX3, C7, CA2, CASP1, CASP10, CASP8, CBR4, CCNA2, CD200, CD40, CD48, CD52, CEACAM1, CEACAM5, CEACAM7, CETN2, CFI, CHEK2, CLCA1, CLCA4, CLDND1, CLIC5, CNN3, COG2, COMMD10,
COX15, CPA3, CPB1, CPOX, CRYZL1, CSRP1, CXCL10, CXCL12, CXCL14, DCLRE1A, DCPH1, DEFA6, DHCR24, DMAC2L, DNAJA3, DNASE1L3, DPYSL3, DUOX2, DYRK4, EAF2, EAPP, ECI2, EDNRB, EIF1AY, ENPP4,
ENTPD1, EPHB2, ERLIN2, ESR1, EXTL2, F8, FABP1, FABP7, FAR2, FERMT1, FEZ1, FPGT, FRZB, FTO, FUT8, FZD6, GAPDH, GATM, GCA, GEMIN2, GGH, GHITM, GIMAP4, GIMAP5, GIMAP6,
GIPC2, GPA33, GPM6A, GPM6B, GSTA4, GSTO1, HBB, HMG20A, HPF1, HPGD, ID1, ID3, ID4, IFI27, IFI44, IFI44L, IFIT1, IFIT3, IFITM1, IFITM2, IL15, IL27RA, IVNS1ABP, JAM3, JCHAIN,
KIFAP3, KRCC1, KRT1, KRT5, L1TD1, LAPTM4B, LIPT1, LRRC19, LSM1, LTA4H, LY6D, MALL, MAOB, MAP2K6, MAT2B, ME2, MINPP1, MLH1, MOCS2, MRPL13, MRPL15, MRPL35, MS4A12, MSH2, MSMO1,
MT1E, MT1F, MT1G, MXI1, NAT1, NDNF, NDP, NEDD9, NES, NOC3L, NOX1, NPY1R, NSL1, NTRK2, NTS, NUDT4, NUP37, OIP5, OLFM4, OXSM, PADI2, PDE4B, PELI1, PEX2, PEX3,
PLAC8, PLGRKT, PLP1, PLPBP, POLE2, POLG2, PON2, POT1, PRDX3, PRIM1, PSAT1, PSMA1, PSMA6, PSMD10, PTH2R, PTPRZ1, PUF60, RAD54B, RALB, RBBP8, RBM3, RBP1, RHOA, RPA3, RTP4,
SCGB1A1, SCGB1D2, SCRG1, SDHAF3, SELENOP, SELL, SERPINB9, SERPINE2, SIRT3, SKP1, SLC15A2, SLC16A1, SLC26A3, SLC35A5, SORD, SPINK5, SPON1, SPTSSA, SRGN, SRSF1, STK17A, SUB1, SULT1B1, SUSD4, SYNPO,
TAL1, TCEAL1, TCTN3, THYN1, TMEM14A, TNFSF10, TRAT1, TRIM21, TRIM22, TRIM5, TSPAN6, TSPAN7, TXNDC9, TYRP1, UBE2N, UGT2B17, UQCRC2, USP7, VBP1, VRK1, WFDC2, ZDHHC6, ZG16

Gene set: ZNF391
